Organism: Homo sapiens
Source: Harmonizome dataset CM4AI KOLF21J CRISPRi Gene Perturbation Atlas
Set type: gene perturbation
Association: gene-gene perturbation associations by differential expression of gene A following perturbation of gene B
Measurement: gene expression by RNA-seq

Increased expression (316):
TAS2R10, PCDHB10, LTBP2, NOTUM, CRLF2, PGLYRP1, SLC17A8, TRPC7, LAT, NGFR, MYT1L, KDM6B, OR2AG2, C17orf78, PM20D1, ZBED6, MYBPHL, HMGCLL1, GJA3, CDH22, GPHA2, PRR35, CCDC178, LRATD1, PTGR3,
CCDC78, GLYATL1B, TENT5C, RIBC1, GJA9, ADRB2, CD160, P2RY8, EPCIP, TNNI1, BTLA, WNT3A, LOC114841035, SLC22A14, SH2D6, PRELP, NPPC, SLC6A1, DNAAF6, CCDC110, KLHL34, UPK3B, GNG5B, GRHL3, FGF23,
KLHL35, CIMAP1B, SLC26A3, ISM2, TNC, RXFP2, MS4A15, SPNS2, SMIM5, RLN1, ANKK1, C8orf74, LRRIQ4, WNT8A, MUC21, SLC44A4, HAS2, THRSP, FAM221B, GJB5, LRRC56, BMP8A, ARHGAP36, SIGLEC9, ASB12,
DIRAS2, LOC128125816, CELA2A, VAMP5, C12orf71, TINCR, CPHXL2, IFIT1B, UGT1A10, ASB5, GCSAM, IMPG1, GATA4, DYNAP, HNF1A, LTA, GPR83, OR2D2, HIVEP3, TMPRSS6, ANO3, H2BC1, SPATS1, HAO1, PROP1,
SMIM38, CLDN16, CAPN9, SIM1, SPI1, RHCG, STX11, CCDC198, GLIPR1L2, MS4A13, KASH5, JAML, DUSP29, PCDHB12, TLE6, MAP1LC3C, DMP1, NKX2-6, CAPN11, ACOT1, LIPJ, DDX43, CD48, IDO2, CCR8,
GMPS, GJD2, FAM186A, PRR18, KCNT1, KLRF1, SLC9A2, MIA, TPTE, AWAT1, SCRT2, CHCT1, MYO16, FGF18, OR56A3, CST7, LYG1, C11orf96, AQP4, DEFB107B, CLRN2, GCOM1, BPI, F11, RNASE11,
FAM177B, TCP11X2, TCEA3, CAMK2A, MR1, VTCN1, ACTR3C, FAM25G, OR13A1, AGR3, HSPB2, SPRN, PCDHGB7, NACA2, ENDOU, GFI1B, GAGE10, CLC, PAGE4, HUS1B, RASGRP3, ADGRD1, RAD9B, HMGB4, ORM2,
KLHL10, POU4F3, SERPINB8, PLA2G2C, MEPE, GBX1, TTC29, ZNF835, TRIML1, GPR68, NT5C1B, LY9, OR2F1, ISL2, DHH, KISS1, PTPN22, CFI, CTXN2, IL9R, PLCL1, AMN, GDPD4, PLA2G12B, DLX6,
CCDC170, GPBAR1, PRSS22, KISS1R, TTC36, IFITM10, RNF39, PRR29, RPH3A, RAB7B, CFAP53, NLRP1, IL18R1, APOA1, PSTPIP1, MS4A12, ATAD3C, SPAG8, LEP, AMIGO3, KCNH3, HMX2, CD8A, TMC8, NAT16,
LGALS4, AZU1, AIPL1, APOL6, CPLX1, RAB19, CRYBB1, KIAA1614, PHEX, CGAS, ATCAY, LARP1, DPPA4, ZEB2, HSPA1A, TOX3, MRPL57, PCOLCE, PHOSPHO2-KLHL23, CLDN12, PRPF39, RHOV, GLIS1, ODAD2, NALF2,
KIAA0825, MDM2, DCK, DGKQ, PCDHB2, TMEM131, MGAT2, COL25A1, SEL1L3, ARB2A, CAMSAP1, MAN2A1, TNFAIP8L2-SCNM1, LHX4, PTAFR, BAAT, ARHGEF33, C7orf78, BTBD17, ATP13A3, APCDD1, VENTX, IRF7, CATSPERQ, UCMA,
RUNX1, L3MBTL1, SEMA5A, COQ10A, RAB8A, PMVK, H2AC8, NID1, DNAJC5, RAB30, TIMMDC1, WRAP53, IMPA1, HPF1, METTL6, ARHGAP21, PPRC1, SAR1A, THEM4, PCDHGA10, THAP10, REV1, RAB32, RNF25, BMP7,
KIAA0586, TMEM263, NOSIP, POLR3F, SUGCT, MARVELD3, BFAR, MACIR, UNC5B, C20orf96, CERS5, ABHD8, SH3D19, LRRTM4, ANKRD17, ZBED4

Decreased expression (143):
OTUB2 VWC2 MATN3 DDR2 DNAJC12 ARGFX TMEM204 DPYSL4 CLPSL2 ZNF396 SATL1 CCDC74B DNAH6 TBX22 PRICKLE4 RAI2 NIPSNAP3B ASMT NLRP10 SYNPO2L NPIPA5 STOML1 MS4A6E ZNF764 NOXO1
CNGB3 SACK1A FECH CFAP119 C2orf81 KLB PLAC8 PSPN THEMIS2 KLF16 TFR2 PLSCR4 DTX4 RAB26 BMAL1 ZNF614 KLHDC3 CRISPLD2 ITGA6 YTHDF2 ANKMY1 YWHAB L3MBTL2 SMIM3 GAS2
LRPPRC SPAG1 CACNG5 DNAAF3 TGFA TFCP2L1 HNRNPA1L2 RGPD6 ANAPC15 TSN KBTBD11 LRRC37B MRPL51 AGPAT1 GSDMB PCSK4 SLC24A4 ECHDC1 NCAM1 CSMD1 PAFAH2 RPL4 MTERF3 EMC9 AARD
ZNF112 MYLK3 HDAC3 JAK1 SDK1 CDH24 TIGD4 OLFM3 SH3RF3 KLK10 GSAP LYSMD2 PURA UAP1 CTNS PPP1CC HDAC9 SOCS3 PPP2R5C EHD3 ZNF417 PPP2R2D NSD2 ZFAND1 PSMG4
CBFB COG8 KDR EEF2KMT SNAPC1 RAB3D ABCB7 RPLP0 PRPF19 SLC12A4 TUT1 OPRD1 MRRF NOS1 TES CLDN19 NOL4 TRABD2A ENDOD1 HTR1F SF3B5 OSBPL2 ZDHHC14 ZC3H8 RALA
PSMD14 ZNF513 ZNF770 ENOX2 MAPK1IP1L TRMT2B AHCTF1 SOX8 RPS15A ARMC1 RAP1GDS1 RGS7 SF3B3 DCPH1 GTF3C6 TCP11L1 EEF2 PSMD12

Set: ADAM11
ADAM metallopeptidase domain 11. This gene encodes a member of the ADAM (a disintegrin and metalloprotease) protein family. Members of this family are membrane-anchored proteins structurally related to snake venom disintegrins, and have been implicated in a variety of biological processes involving cell-cell and cell-matrix interactions, including fertilization, muscle development, and neurogenesis. This gene represents a candidate tumor suppressor gene for human breast cancer based on its location within a minimal region of chromosome 17q21 previously defined by tumor deletion mapping. [provided by RefSeq, Dec 2014] (NCBI Entrez Gene Database, 4185)
